Gene set: CPC008 MCF7 24H-ncgc00182362-01-10.0
Species: Homo sapiens
Database: Enrichr library LINCS L1000 Chem Pert
Set type: genes differentially expressed after treatment with a drug or compound
Resource: https://clue.io/

Up-regulated or higher (106):
AASS ABCA1 ABCA5 ABCA6 ADAM23 ADRA1A AKR1B1 ALG12 AMACR ANKRA2 ANKRD12 APEH ARHGAP25 ARHGEF3 ASB4 ASMTL ASRGL1 ATP2B1 ATP6V0A2 ATXN10 BAIAP2 BDH2 BHLHE40 BHMT BNC2
C2CD5 CACFD1 CALU CAPZA2 CCL25 CD40 CD81 CDC40 CDC42EP4 CDHR1 CENPI CEP68 CEP76 CFH CHMP1B CLDN7 CLN3 CLU CNPPD1 CNPY2 CNTNAP2 COL1A1 COL4A3 CRAT CREB1
CTBP2 DDX28 DDX49 DMAC2L DNAI2 DPM2 DTL EDEM3 EIF3B ELAC2 ENSA EP300 ERG ERGIC3 ERLIN1 EVI5 FAM149B1 FBXL12 FDFT1 FER HNRNPAB IDUA IL16 INPP5D JPT2
KIAA0319 LILRB3 LOXL1 LYRM1 MIA2 MLNR NOX4 NUP62 PKP3 PMM2 PPWD1 PRPF18 PTK2B RAC2 REEP5 RSU1 SH3BP5 SIGLEC8 SMC1A STIMATE SYNGR3 TANK TBC1D1 TBC1D9B TLCD3A
UBQLN2 VWA7 ZWILCH ZWINT ZXDB ZXDC

Down-regulated or lower (127):
AARSD1, AASDHPPT, ABCC6, ABCE1, ACKR4, ACOX1, ACTL7A, ACTR5, ADCY1, ADGRL4, ALDH3B1, ALDH6A1, ALDH9A1, ALDOA, ALG8, ANKLE2, APPBP2, APRT, ARHGAP26, ARHGAP35, ARL6IP4, ASCC3, ASMT, ATIC, ATP2A3,
ATP6V1D, ATP9A, BCAR3, C14orf93, CAPN3, CAPNS1, CAPRIN1, CASP10, CBLB, CCDC15, CCDC33, CCDC40, CCDC81, CCL18, CD6, CD7, CD80, CDC14A, CLEC1B, CLEC5A, CLPP, CMPK1, COCH, COL4A3, COPB2,
COX7A2, COX7B, CPNE3, CPNE6, CRYBB1, CTSE, CUL4B, CYLC1, CYP4A11, CYSLTR2, DBP, DEGS1, DGCR6L, DICER1, DNAJC4, DYNLL1, DYRK2, EBP, EFCAB14, EID1, ELAVL1, ELAVL4, EPAS1, EPM2A, ERG28,
FBRS, GABBR1, GABPB1-IT1, GABRP, GATA3, GFPT1, GGCX, GPR161, GUCY1A2, H4C4, IDH3G, IFT122, IGSF3, IL1R1, ISL1, KIFBP, KRT31, LBR, LSR, MIF, MNAT1, MPP3, MTCL1, MYL9, NPY4R,
NRAS, NRIP3, PIP4K2B, PMS2P1, POP4, PPP2R5B, PSMB10, RBCK1, SFI1, SFN, SLC30A3, STAT5B, SUGCT, TBC1D13, TBC1D31, TMCO1, TRAPPC6A, UFM1, WIPF2, ZNF10, ZNF132, ZNF783, ZNF79, ZNHIT2, ZNHIT3,
ZNHIT6, ZSCAN12
